Set: GSE94814_2_v_0_reck_mouse
Species: Mus musculus (genes given as human orthologs)
Database: Harmonizome dataset RummaGEO Gene Perturbation Signatures
Description: wt cortex strain mixed age p0 wild type brain vs reck vko cortex strain mixed age p0 vascular ko flex2/îx94ex1 tie2cre brain (RummaGEO, )
Study: GSE94814
Link: https://rummageo.com/term-search?q=GSE94814
Set type: gene perturbation
Association: gene-gene perturbation associations by differential expression of genes across RNA-seq samples from NCBI GEO
Measurement: gene expression by RNA-seq

Increased expression (880):
BRI3, LIN7C, SCG2, GNGT2, STAG2, COX7B, SNRPD1, TCEAL9, SELENOM, TOMM22, HMGN3, POLDIP2, CHMP2A, CCNB2, CENPA, SSR2, PLIN3, KIZ, CEP55, BLOC1S1, PTMA, CLIC1, MT3, RPL37A, GHITM,
CSDE1, PLA2G12A, BABAM1, GPIHBP1, MRPL50, CDC37, B3GAT3, DCTN6, CCNA2, EMD, SMIM7, CALM2, EIF2S2, PDAP1, CDC20, NUB1, RPS19, TOP2A, SELENOH, HP, APOBEC1, PRXL2C, CWC15, BCAS2, PRDX1,
FTH1, RPL23A, GMFG, CKMT1B, EIF3I, YKT6, NHERF1, FGFBP1, CEBPA, GTPBP10, CCNB1, CTSZ, LTF, PSMD4, RAB31, PGK1, MPST, C19orf38, MARCO, DOHH, EEF1B2, CEBPZ, AKT1S1, MRPL11, GAS1,
COTL1, SELENOS, BTG2, SLC40A1, SLC25A4, SPC25, CMSS1, RAB7B, GDAP1L1, LGMN, BLVRB, CHMP1A, BEX3, NDUFS2, COMMD8, RPL23, EIF4B, TOR1A, CKS1B, EFNA1, CCT5, PBDC1, CYBA, LDHB, SESN2,
RPS29, AAMP, UBXN1, PHB2, RPL27A, DENR, PTMS, ZNRD2, HSP90AB1, TRIM23, CDC42SE1, EZR, FAU, EEF1D, TPX2, PKIA, ABHD12, PSMD8, CCDC181, CCDC34, EHD4, UNC93B1, SNCA, HAUS4, GAPDH,
OARD1, POLR2D, POLR3GL, CDKN2C, PEA15, SHISA4, PARK7, SUMO3, CLYBL, LIMD1, CALCRL, SLC26A1, MSRB1, SELENOW, SKA1, FIS1, CHCHD2, CFDP1, ZNF35, PEPD, HMGB3, NSA2, ARL2BP, NHP2, EIF1AX,
DBI, RBM7, CD1D, TMEM234, ANP32E, SRP14, CREG1, ARRB2, RNF141, ATP6V1E1, SERINC1, RP9, RPS28, ALDOC, CCT2, MC4R, EIF3H, TUBA1C, CKAP2, TMBIM4, BTF3, ABCC3, CPA3, ARRDC4, BASP1,
DNAJB6, WASF3, CD52, ABHD11, NDUFB3, SYT4, HS3ST1, DNAJC8, MRPL10, C11orf71, HMGB2, RAB13, GTF2F1, TPD52L2, DYNLRB1, MFSD1, PET100, CAPG, LSM8, NREP, SF3B6, CSRP2, COX8A, TMEM106C, CKB,
COX7A2L, SNRPA1, YPEL5, RPL8, NINJ1, OGFR, NET1, OTUB1, OGG1, METRN, PSMA4, EPOP, RPL36A, HTATSF1, SNX2, PRDX4, ATF5, UFC1, EVA1B, COX6B1, PFDN6, BEX2, MRPL27, HMGB1, RBP1,
TRNAU1AP, TCIM, ST13, SDC4, KLHL6, MEA1, RPL17, FBL, ID2, UAP1L1, PHYH, CDCA8, CSNK2A1, RTRAF, PRCC, NDUFV2, HMBS, CENPN, SEPTIN9, SRP9, PDPN, ZSWIM7, HMGN2, ARPC1B, SFR1,
SOX4, PMM1, HBZ, ARHGEF6, CCNG1, CNBP, RPS25, SEPHS2, LAMP1, FCER1G, HPSE, NEDD8, CRIP1, IGFBP2, LSP1, EIF3A, CD48, CALD1, IGBP1, TMEM128, DDRGK1, DYNLT3, SCP2, RPL18, RBM17,
ABHD17A, PEX5L, TRAPPC6A, CDKN1B, HDGFL2, HBE1, TSSC4, PSAT1, DAZAP2, RFK, ADIPOR1, EVA1A, TYROBP, RPS10, MSR1, SERPINE1, RPS2, YEATS4, PAX2, CD151, MARCHF5, RWDD1, ATP5MG, RPL14, RPS23,
PSMD7, U2AF1, RPL11, C1orf216, PRDX2, RPL10A, SDHD, MYZAP, SQSTM1, SARS1, NUDT4, SMC4, ABI3, RPS4X, CDK1, DEK, ALDH2, IRX5, SGO2, RPL9, DDIAS, HMOX1, KIF20A, PIMREG, CD24,
EEF2, CIB1, RPL15, MRPL28, MLLT11, HCFC1R1, TIPIN, RPL38, RACGAP1, PCYOX1, CAVIN3, MIF, ARPC5, RPL34, PEX3, B2M, SRP19, TOMM5, MED4, APOE, NDUFA10, COX7A2, NCF1, H2AZ2, TMEM256,
MED9, PPP1R15A, CCK, NDUFS3, EIF1B, CKAP2L, LSM4, ENTPD1, SMO, NDE1, PFDN5, LIPA, RPS9, CRIPT, RER1, FKBP3, JUN, ARPC3, RPL18A, PDCD6, HSPA9, RPLP2, SKIDA1, PAK1IP1, ADSS1,
CYTH2, MTNR1B, SHC4, PPIH, MAF1, LCN2, BST2, NCAPH2, DNTTIP2, ZRSR2, EIF3F, EMCN, ARL1, H1-0, GGH, SAP30, RBMX2, LBHD1, RSL1D1, RPLP1, ITM2B, PSPH, HEBP1, HINT1, EMX2,
ERGIC3, GNAS, CDCA5, C1QB, MRPS23, RPS7, USE1, PSMG4, VPS25, NCKAP1L, CFL2, CBX3, NEURL1, CD36, PLGRKT, THYN1, DCTPP1, CLEC1A, SLC35B2, CALM3, POLR1D, CYB5R3, MAPKAPK2, LIMD2, ATP5ME,
FANCI, C11orf58, VMAC, PGAM1, DPF1, APRT, CENPB, BEX4, GCLC, BLOC1S6, TXNDC9, LSM6, CTSS, RPL4, CDC42, PSMC1, NCKAP1, C1orf174, SKP1, CISD2, PTTG1, IER2, TMEM120A, RPL30, PMP22,
NDRG2, ATP5PO, NDUFB8, SNRPE, THAP12, NUDT19, SERF2, SMDT1, MDK, SMIM12, IER3, TCEAL5, MVB12A, RPS8, ZMAT2, AP2S1, COX4I1, PCBD2, RPL6, SPCS1, GABARAPL1, ARMCX3, HSP90AA1, FGFBP3, EIF2S3,
NDUFV1, GNAI2, PFDN1, PBK, RPS13, TLE5, PEBP1, LAMTOR2, PSMB10, CHMP7, SEPTIN2, GNAI3, RPS26, BNIP3, HOXD8, ARL6IP5, C14orf119, UTP3, SLC48A1, CD53, HECA, CLEC4D, CDK2AP1, CMA1, RRP1,
PLP2, TUBB, DNAJC2, FAM216A, ANAPC15, PPIC, PHGDH, SEMA3C, H1-5, HOXB4, ARPC4, PLD4, RPL21, RPS14, FAM167B, SMIM8, HSBP1, IK, IL13RA1, KNSTRN, PLOD2, NDUFB10, MRPS33, COQ9, KCNE3,
POLE3, NPM1, RPL41, BDKRB2, PHAX, CETN3, C1QA, SNX4, CCT7, DCXR, NUDC, TACR1, NEUROD6, TLR8, RRM2, VPS4A, TIFAB, SLC11A1, R3HCC1, EIF2A, PAIP2B, GPS2, CDC25C, CNN3, NUDT9,
RNF180, RPL36, SEC61G, THTPA, EID1, RPL24, ATP5F1C, EDA2R, S1PR1, C22orf39, TRAM1, FTL, GNG2, SUMO1, RPL13, MTPN, TTLL1, NDUFA5, VAV1, IER3IP1, RACK1, PES1, NDUFB9, NEUROD2, EIF3D,
RPS18, H3-3B, SUMO2, CDC50B, CAPZB, FKBP8, TRPT1, VCF1, XPA, RPAP2, GNB2, COX5B, CHAF1B, RPL35, DSN1, RPL31, LAMTOR1, FEN1, SELE, VDAC1, CSTB, CD68, CDCA3, S100A8, MAP1LC3B,
RPL19, ATXN7L3B, EXOC3L2, NONO, SYF2, LGALS8, TOMM6, UQCRQ, ZFYVE19, HIGD2A, MIS18BP1, IFTAP, FAM32A, GABARAP, TACC3, AK3, MYL12B, PRDX5, AKR1A1, RPS27L, SPATA6, CBY1, SMU1, CSRP1, ATP5PF,
SET, HNRNPA1, CASQ1, CIB2, PSMB8, UBE2V1, TRAPPC6B, FAM89B, ERI3, SCAND1, RAB32, PALM, RPL7, PHPT1, ALDOA, COX19, TRAPPC3, NUF2, ABCF1, NDUFA8, ATP5IF1, PSMD3, SPRY2, C5orf15, COPS2,
ARPIN, RPL32, CALM1, ATP6V0D2, EPHA3, CCDC91, RSL24D1, CX3CR1, PLVAP, NIP7, MIEF2, ACP1, TPMT, BAP1, HSD17B12, CSNK1E, C1D, ARPC2, NEUROD1, RAB5A, KARS1, ITGB2, RPL28, TSPO, NPC2,
RNF7, METAP2, RPL7A, ADH5, SSR4, AP1S1, PDCD5, SPP1, RPS24, NSG2, COX6C, SH3BGRL, RGCC, RPSA, SSB, SNRNP27, CLTA, DARS1, VAMP8, APOC1, NUDCD2, PTGR1, POMP, DHRS3, MIMS2,
HDGF, ESM1, ACYP1, NSG1, ODR4, LGALS3, HES1, TMEM242, LOXL1, MRPL2, EGFL7, TCEAL3, TSR3, SNX5, ATP5F1A, MARCKSL1, BANF1, BNIP3L, SNRPB2, STMN1, AK6, LRRC25, ACOT13, ADGRE1, EEF1A1,
GM2A, MASP1, RND2, NUSAP1, RPS21, IFNGR2, POLR2E, RPS16, QDPR, BAK1, HSPD1, SLC25A11, NOP53, RNF181, COPS4, NACA, ORC6, CLSPN, PRSS23, NUDT15, RBFA, LIAS, GOSR2, NAT9, THOC3,
UBAC2, THRSP, PIK3IP1, GOLM1, MMP8, NFKBIL1, RPS17, MCM7, CTSD, SNU13, GPNMB, TOMM20, SOD1, RHOC, RPS27A, ATP6V1F, NCF4, SSR3, CD302, SOCS3, IGFBP7, MYL6, PTN, PSRC1, MRPL18,
TMEM88, HEXB, CDC25B, EIF3K, C1QC, UQCC3, SRXN1, CTSB, NSRP1, HNRNPH2, DRAP1, ISCA2, CCR1, KIF4A, S100A9, RPL5, HS6ST2, RPS15, SLU7, ARF5, ZBTB18, MRPS28, DNAJC7, TUBB4B, CEBPZOS,
GIMAP4, CSNK2B, SSTR2, GNG3, TMEM11, PIGQ, IDH3B, EIF3L, ILK, HNRNPAB, MCRIP1, SPTSSA, MPDU1, ACTB, MAGOHB, MRPL30, GAP43, BTF3L4, RPS6, BID, ARL6IP4, PSMB7, SERP1, WNT7B, SPAG7,
KNOP1, TNFAIP2, H2AZ1, TM4SF1, RRP7A, CNTLN, GMNN, LAPTM4A, CFL1, RPL39, RAB3A, ODC1, ATP5PB, CAVIN2, AURKA, YBX1, EMC6, DAPK3, SHISA5, HSPB8, ASDURF, FXYD6, COXFA4, MTMR2, MIEN1,
BET1, EIF3G, PARP2, HTATIP2, VIM, BOD1, CCN2, HSCB, PSMA6, NXT2, AURKAIP1, GTF3C6, FST, EMP1, STRAP, OR51A7, RPL22, CIBAR1, MRPL41, DDIT4, KCNE5, AKT2, RPS20, NSMCE1, MRPL43,
BLMH, MYO1F, RPS15A, RNF125, SELENOK

Decreased expression (362):
IQSEC2, ZMAT3, POU2F2, RNF152, PARVB, SH2D1A, POU6F2, PCDHA6, GRID1, PDS5B, KCNQ2, CHRM1, SIPA1L1, LDHD, PDE7B, DYNLT5, KAT6A, UBQLN2, PLD5, MDGA2, KIF24, STOX2, ZFHX3, RTL1, SSH2,
AFAP1, DGKK, ERBB4, IL36G, PDZD2, PRDM11, RFX3, SCN9A, SLC7A8, GPR26, CFAP44, GPR82, PTPRM, DCX, SRGAP3, PBX3, HUWE1, LRIT2, SRRM4, TRAF5, NTNG1, TRIM67, GAD2, NF1, MATCAP1,
EIF4EBP2, SLC38A5, NOPCHAP1, MRTFB, POGZ, TERT, HELZ, TANC2, IMPG2, ANO3, RPS6KA3, ASH1L, PPP2R2A, WASF1, RORB, ARK2C, NAV1, EPB41L4B, GRID2, NOVA2, FRAS1, MFSD2A, MAGEB16, KCNH4, NEDD4L,
SEMA6A, SLCO1C1, GCM2, KMT2E, CPA6, MBD5, TRERF1, GRK5, BLTP1, IDS, RBMS3, VPS13C, PCDH17, UBASH3A, NXPH1, SORBS2, DACH1, PRKDC, EP300, CACNA1B, CNTNAP3, SLC22A8, NTRK3, WNK1, XKR6,
BCL11B, CSMD3, C4orf50, GSK3B, RCVRN, KCNMA1, PLXNA3, FNDC1, GRIN3A, CD47, AGO3, FGF13, TEAD1, SLC7A1, ARHGAP21, ATN1, IKZF1, THADA, RADIL, MYCBP2, NYAP2, CPLANE1, TMEM72, ARHGEF9, PCDHAC1,
TP53INP2, ATXN2L, SATB1, PROX1, SIK2, ANKRD17, FMN2, LINGO2, GPR88, SCMH1, NRXN3, OPRM1, HTR2C, MAMLD1, GRIN2B, PCBP2, BCL11A, PTGER1, IGF1R, TMEM245, LY75, WIPF3, SRGAP1, SV2C, FAM78B,
DLGAP1, ENAH, BACH2, MECP2, CSPP1, ADORA2A, LRRC7, ASTN2, BIRC6, GRIK2, CHSY3, RPS6KA5, NEB, OR4D5, FREM3, CNTNAP1, PIGN, IREB2, UNC13C, SYN1, ZDBF2, RFX7, SLC38A6, ITGA4, KMT2A,
CCL21, P2RY14, MLXIP, USO1, CPEB2, PCDHA10, GPR63, THRB, CRISP2, CACNA2D3, WNT10A, PCLO, SLCO2A1, DOCK7, C1orf146, NTSR1, SHANK1, LHX6, AAK1, TRPC7, RAPH1, CACNA1G, FOXP2, ZBTB34, SHISA9,
DNM3, GATAD2B, OR6F1, SAMD5, LYST, RIPOR1, ZNF750, SLC38A3, C11orf87, GPR173, MED12L, GABRB1, VRK1, REPS2, CADPS, SLC6A18, PTCHD4, CCDC82, ZFHX2, SRRM2, LRTM1, SHISA7, SRGAP2, ARFGEF1, STK32B,
RERE, DNAH9, EFNA5, OR7C2, PHC3, GRIK1, SENP7, NAA15, COBL, CREBBP, FGD4, HTR1B, DRP2, PCDHA8, BCL9, NDNF, SEC22C, ATXN2, KCNC2, VCAN, PIK3C2B, WNT2B, MYO3B, SOS1, SMG1,
ZBTB37, ZBTB20, KRIT1, ERC1, ATF7, EPHA7, DHX9, KMT2C, YLPM1, CACNA1D, NCOA6, DGKG, NETO1, KRT9, CLVS2, ADGRL3, ZMAT1, GRM8, KCNG3, PRRC2C, ZDHHC9, WASL, PEG10, MED14, MPP2,
UPRT, KIAA0408, CXXC4, PTPRZ1, ADNP, ANK3, SYN3, SEC24B, COX7B2, PCDHA11, GRM4, ST8SIA2, OR4K5, GPC6, GUCY1A2, TRAT1, CACNA2D2, UBN2, IQCJ, BORA, CLMN, EP400, DEFB136, SHISA6, RPH3A,
MDN1, AGO2, FIGN, RASSF9, KLF7, PDE10A, LHCGR, SLC5A3, ADARB2, ACAD9, ST8SIA1, NCOA3, DLGAP2, OR10G6, BMPR2, PIGR, STRIP2, TMEM131, KCNA6, KIF2A, CCNK, NPEPPS, UNC13B, DOCK4, ELMO1,
KCNC1, MMP9, R3HDM1, PPP2R5E, GFRA2, CASZ1, NFAT5, KDM6B, SYT6, QSER1, PABPC1L2B, CCDC141, CAMTA1, LONRF2, CELF2, TOX2, GAL3ST3, N4BP2, FRS2, CBL, UNC80, MINAR1, LMBRD2, ESRRG, C2CD5,
CELF5, KCNB2, NCOA2, KCNQ3, MMP12, GRIK5, POU2F1, LRRC8C, CACNA1E, MAF, B4GALT6, ASXL3
